Gene set: Polg KO mouse GSE27686 sample 2211
Species: Mus musculus
Database: Enrichr library Gene Perturbations from GEO
Study: GSE27686
Set type: genes differentially expressed after knockdown, knockout, mutation or overexpression of the named gene
Resource: http://www.ncbi.nlm.nih.gov/geo/

Up-regulated or higher (375):
St8sia4, Hnrnpm, Mdh1, Smad4, Nae1, Gltp, Rpl9, Cxcr4, Ube2e1, Rbm7, Ddx5, B2m, Eif3a, F2r, Sumo2, Hmgb1, Ngdn, Sf1, Hhex, Mrfap1, Cdca8, Skap2, Hnrnpa1, Dhx15, Laptm4b,
Ngp, Ngly1, Ppp1cc, Cept1, Prr13, Tvp23b, Rps27a, Mapk1, 1700123O20Rik, Mcl1, Rragc, GM19420, Ago1, Bms1, G3bp2, Clptm1l, Serpina3g, Gm13430, Trim34a, Hba-a2, Vdac3, Chsy1, Zfp982, Mtpn, Ppp1cb,
H2-T23, Wnk1, Mndal, Pttg1ip, H2-Q7, Ddx17, 2900006B11Rik, Rps9, Akr1c13, Luc7l3, Rps8, Golga7, Gvin1, Eif1, Hspa5, Ngrn, Tgoln1, Rpl22l1, Ctse, Eef1b2, Kit, 2700079J08Rik, Tsc22d1, Rnps1, Ppp1r12a,
Lsm14a, Muc13, Tra2b, Pabpc1, Slc25a3, Zfand6, Cnbp, Sfpq, Cggbp1, Serinc3, Malat1, Rabggtb, Tm9sf2, Cntd1, Hnrnpa2b1, Morc3, Eif1b, Cbfb, Gm11847, Kbtbd7, Stard7, Ccz1, Chchd2, Cct2, Tent4b,
GM20253, Eif3f, Acsl5, Ndufa1, Rbbp4, Hnrnph2, Ffar2, Ifitm1, D3Ertd34e, Rpia, Gm5805, Ctss, Anp32e, Wtap, Zranb2, Rpl23, 2610319H10Rik, Ifrd1, Eif4a2, Shisa5, Cbx3, Rtp4, Rpl14, Atp7a, Hnrnpdl,
Fth1, Wsb1, Uqcrfs1, Chmp4b, Rdx, Rtn4, Actr3, Tdp2, Npm1, Nsun2, Sfxn3, Atp5f1a, Rfwd3, Snord47, Rps11, Abracl, Ifi27, Adh5, Ctdsp2, Rsad2, Lbr, Rnf217, Casd1, Ccnl1, Notch2,
Hbb-b1, Mcur1, Csnk1a1, Cmpk1, Ncoa4-ps, Sptssa, Oat, Rps23, Ppp2ca, Zbtb18, Xist, Tgtp1, Srgn, Eif3e, Capza2, Pygl, Cct5, Gm19579, Mycn, Stmn1, Sh3bgrl, Hnrnpu, S100a9, Hsp90aa1, Ctps1,
Cse1l, Srp14, Tcp1, Ctla2a, Npl, Hnrnph1, Hint1, Snx24, Srsf1, Psma5, Ifitm3, LOC100503721, 3110040N11Rik, 5930436O19Rik, Chchd4, Rnf125, Laptm5, Srp9, Txnip, Serbp1, Casp4, Hemgn, Atp5pd, Bhlhb9, Eif4g2,
Dr1, Fos, Oaz1, Tal1, Tuba1a, Ccdc71l, Hnrnpab, Ndrg1, Snx3, Rpl5, Vps4b, Ptprc, Paip2, Nap1l4, Rpl39-ps1, Stk26, Fnbp1l, Dnajc7, Cited2, 3110073H01Rik, Ifih1, Ly6a, Arpc5, Cish, H3f5,
Nfkbia, Chordc1, Igtp, Mcm6, Mcm7, Adam10, Glul, Chaserr, Jak2, Gata2, Fem1b, Clint1, Pcmtd2, Egr1, Morf4l1, Adgrl4, LOC100044627, Pcgf5, Ptges3, Jun, Hmgn1, Mis18a, H3f3b, Hoxa9, Rps20,
Ifi47, Iqgap2, Rps14, Spn, Ms4a6c, Hp1bp3, Dcp2, BC094435, Tsn, Zfp36l1, Zfp955a, Eef1g, Man2a2, Dnaja1, Rps3a1, Rab8b, Dennd5a, Tpt1, Rtn3, Morf4l1-ps1, Gnai3, Fam107b, Eef1a1, Morf4l2, Amd1,
Eid1, Wdr45b, Rrs1, Gbp7, Ei24, Dnajb1, Rpl27a, Hnrnpr, Rap1b, Pisd-ps1, 4833414E09Rik, Pdcl3, Fam168b, RAB1, Iigp1, Irgm2, Osbpl8, Cox7a2l, Glod4, Uba2, GM19558, Rpn1, Cd24a, Bmi1, Rc3h1,
Tgfbr3, GM3601, Arl6ip1, Oasl2, Aasdh, Gbp3, Cdk17, Cct4, LOC552902, Csnk1d, Cstf2t, Ramac, Ddx3x, Prtn3, Lamp2, Tspyl3, Rp9, Atp5f1b, Dazap2, Pde3b, Cd47, Ier3, Gpbp1, S100a8, 4930519L02Rik,
Tab2, Fbxw11, Cd164, Hspa8, Rps26, P4hb, Hnrnpk, Trim25, Rps4x, Sdcbp, Ifit1, Gm13363, Vmp1, Paics, Larp4b, Ptger4, Cdk6, Cdipt, Tuba1b, Psmb4, Gm16409, Rpl17-ps9, Adnp, Atp6ap2, Ssr3,
Atp5mc3, Rbbp7, Rbm3, Fam117a, Pcbp1, Hpf1, Rab38, Dnajc8, Bex1, Cdt1, Plac8, Rpl3, Oga, Itm2b, Zfp706, Gm6788, Taf9-ps, Myb, Dek, Tmem71, Gbp2, Rab10os, Mcm4, Atf1, Ctsc

Down-regulated or lower (225):
Ndufa13, AI467606, Gpx1, Hmgn2-ps1, Gnai2, Gbp10, Ndufb11, Pan2, Park7, Psmc4, Ptma, Srsf4, Ptpn18, Rpl14-ps1, Srm, Rpl35a, Rnaseh2c, Rpl11, Pdcd6, Atp5mf, Rps16-ps2, Rpl26, Zfc3h1, Arhgdib, Rgl2,
A430005L14Rik, Tspan4, Mettl3, Ppp4c, Rpl28, Tmsb4x, Ca2, Rpl13a, Lrp10, Rps5, Lyz2, Lsm3, Cox7a2, Ndufv3, Arln, Ndufa3, Slc16a12, Vamp8, Lmo2, Rbm43, Slc15a2, Sdf2, Gapdh, Ubxn1, Snrpd2,
Nsmf, Macroh2a1, Gm10709, Plcg2, Idh3b, 5830436I19RIK, Tgm2, Lxn, Uqcrb, Rps17, Uba7, Atp5pf, Ero1a, Cmtm7, Cers2, Myl6, Acat2, Cyc1, Tmem126a, Ybx1, Rps25, Rpl18a, Rpl37rt, Rnaset2a, Naa38,
Cox6b1, Cd81, Rpl4, Myl10, Gstp1, Anapc5, Ankrd13a, Pcna, Ubb-ps, Rpl31-ps12, Rpl31, Rplp1, Selenow, Cox5b, Ppic, Mrpl52, 2410006H16Rik, Etv6, Fhl1, Rpl35, Rpl12, Vwf, Cyb5a, Rpl13, Limd2,
Rps19, Gm4076, Lyz1, Cox6a1, Rpl38, Krtcap2, Rplp0, Tcf15, Rpl19, Gtf3a, Uba52, LOC100504949, Tma7, Ptpn2, Fcf1, Fbp1, Gng11, Rps18-ps6, Fxyd5, Rplp2, Rpl37a, Tbxas1, Dus3l, Atp5me, Tubb5,
Psmb3, Clk1, Romo1, Rpl18, Smyd2, Mppe1, Rpl21, Dnajc17, Nop10, Pdzk1ip1, Glipr1, Atp5f1d, Rpl6, Gm10335, Mien1, Ndufa2, Washc5, Hsd17b10, Rheb, LOC100503055, Eif3i, Rsph3b, Cox4i1, Timm23, Mrpl48,
Jdp2, Gm12508, Nudt16l1, Srp19, Rps24, Gm12481, Bud31, Polr2i, Rps6ka1, Psmd6, Clu, Rpl32, Rps2, Psenen, Rpl24, Ppib, Gpi1, Rps27rt, Ubc, Idh3g, Rpl8, Rpl41, Gatd3a, LOC630855, Tprg1l,
Rpl10a, Vps28, Lyl1, Elob, Ppp2r1a, Rpl23a, Uqcr11, Ndufs8, Tmem256, Hoxb5os, Gm10293, Rpsa, Antkmt, Actb, Tmem223, Fau, Lamtor1, Alox5ap, Ndufs7, Gnb2, Ndufb7, Rgs1, Uqcc5, Sult1a1, Tmem176b,
Rps15, Gm10269, Cenpt, Rpl34, Eif3k, Tmem40, Rpl17, Rpl7, Lpar6, Gm6402, Ppp1r15a, Sec61g, Atad3a, Mast3, Oaz1-ps, Mki67, Gm5526, Tm2d2, Nme2, Apex1, Gm8225, Rps10, Mad2l1, Rpl36, LOC100048552
